# LJP005 SKBR3 24H-geldanamycin-0.12

Organism: Homo sapiens
Source: Enrichr library LINCS L1000 Chem Pert
Set type: genes differentially expressed after treatment with a drug or compound
Resource: https://clue.io/

Up-regulated or higher (82):
AGAP1, ALDH1A3, AMACR, APOD, ATP5MJ, ATP9A, BAG3, C1orf54, C6orf62, CARMIL1, CCNG1, COL2A1, CRYZ, CXCL13, CXCL9, DAB2, EEF2, EIF4B, ELF5, EPHB2, FAXDC2, FMO3, FXR1, GPER1, GPNMB,
H2AC25, HMGCS2, HNRNPD, HNRNPH1, HSP90B1, HSPA1A, HSPA4L, HSPA6, HSPA8, HSPD1, HSPH1, IDH2, IGFBP7, IGHM, ITM2A, KBTBD11, LDHB, LTA4H, MDFIC, MMUT, MT1E, N4BP2L2, NR2F2, NUDT9, OLA1,
P4HTM, PDCD4, PDZK1IP1, PHACTR2, PLAGL1, PLCB4, PRR7, PTGER4, QARS, RARRES1, RND3, RNF128, RPL28, RPL31, RPS5, RSRP1, SCG5, SFRP1, SGPP1, SLC12A2, SYBU, TENT5A, TGFA, TOMM34, TPBG,
TPD52L1, TWF1, UGCG, UQCRB, WASHC4, XBP1, ZNF91

Down-regulated or lower (69):
- NVL (nuclear VCP like)
- THBS1 (thrombospondin 1)
- TM4SF1 (transmembrane 4 L six family member 1)
- PNP (purine nucleoside phosphorylase)
- EBP (EBP cholestenol delta-isomerase)
- CSTA (cystatin A)
- FAH (fumarylacetoacetate hydrolase)
- CD320 (CD320 molecule)
- BHLHE41 (basic helix-loop-helix family member e41)
- FABP5 (fatty acid binding protein 5)
- PRKCD (protein kinase C delta)
- SYNGR3 (synaptogyrin 3)
- EZH2 (enhancer of zeste 2 polycomb repressive complex 2 subunit)
- IER3 (immediate early response 3)
- KRT7 (keratin 7)
- CLU (clusterin)
- S100A9 (S100 calcium binding protein A9)
- BGN (biglycan)
- CDK2 (cyclin dependent kinase 2)
- JAG1 (jagged canonical Notch ligand 1)
- SERPINE1 (serpin family E member 1)
- NEDD9 (neural precursor cell expressed, developmentally down-regulated 9)
- COMP (cartilage oligomeric matrix protein)
- ID2 (inhibitor of DNA binding 2)
- NOP56 (NOP56 ribonucleoprotein)
- SCARB1 (scavenger receptor class B member 1)
- PRSS2 (serine protease 2)
- MMD (monocyte to macrophage differentiation associated)
- NFKBIA (NFKB inhibitor alpha)
- IGFBP2 (insulin like growth factor binding protein 2)
- IGHD (immunoglobulin heavy constant delta)
- MCOLN1 (mucolipin TRP cation channel 1)
- WT1 (WT1 transcription factor)
- CHST15 (carbohydrate sulfotransferase 15)
- POSTN (periostin)
- PYCR1 (pyrroline-5-carboxylate reductase 1)
- GNAS (GNAS complex locus)
- MACF1 (microtubule actin crosslinking factor 1)
- RELB (RELB proto-oncogene, NF-kB subunit)
- HOPX (HOP homeobox)
- EMP1 (epithelial membrane protein 1)
- BCAT1 (branched chain amino acid transaminase 1)
- C2CD5 (C2 calcium dependent domain containing 5)
- TUBB2B (tubulin beta 2B class IIb)
- GPRC5A (G protein-coupled receptor class C group 5 member A)
- CXCL8 (C-X-C motif chemokine ligand 8)
- CORO1A (coronin 1A)
- CD36 (CD36 molecule (CD36 blood group))
- ID1 (inhibitor of DNA binding 1)
- DAPK1 (death associated protein kinase 1)
- CD9 (CD9 molecule)
- PMP22 (peripheral myelin protein 22)
- LTF (lactotransferrin)
- HK2 (hexokinase 2)
- ISG15 (ISG15 ubiquitin like modifier)
- ZFP36L2 (ZFP36 like 2 zinc finger CCCH-type)
- COL5A2 (collagen type V alpha 2 chain)
- RCAN1 (regulator of calcineurin 1)
- DHRS2 (dehydrogenase/reductase 2)
- AFP (alpha fetoprotein)
- LMCD1 (LIM and cysteine rich domains 1)
- SLC7A11 (solute carrier family 7 member 11)
- SPP1 (secreted phosphoprotein 1)
- SPON1 (spondin 1)
- COL10A1 (collagen type X alpha 1 chain)
- ID3 (inhibitor of DNA binding 3)
- OAS1 (2'-5'-oligoadenylate synthetase 1)
- EIF4EBP1 (eukaryotic translation initiation factor 4E binding protein 1)
- EGLN3 (egl-9 family hypoxia inducible factor 3)
